Organism: Mus musculus
Source: Enrichr library RNAseq Automatic GEO Signatures Mouse
Set type: genes differentially expressed between conditions of a GEO RNA-seq study

Up-regulated or higher (250):
Chp1, Prph, Snx13, Glis3, Bpgm, Pdxk, Palmd, Ankrd1, Spats2l, Cracdl, Fam3c, Nr4a1, Nek2, Cyp1b1, Cdca3, Shtn1, Tes, Sh3pxd2a, Id2, Bhlhe41, Ralgapa2, Isyna1, Mamld1, Hnf1b, Krt8,
Zfp775, Oca2, Cbx7, Hbegf, Fmn1, Abca5, Gsdme, Srd5a1, Rac3, Foxn1, Ldlrad3, Klrg2, Psma1, Proser2, Repin1, Podxl, Hspa1b, Inhba, Col8a1, Sult1d1, Lbh, Gcnt3, Pdgfb, Mcu, Map3k13,
Ocln, Zfp697, Micu1, Phlda1, Fam107b, Serpinb6b, Tigar, Krt14, Zfp979, Ddx47, Anxa10, Cldn2, Ppm1l, Ccnb1, Pmepa1, Add1, Synpo, Ada, Klra4, Dusp14, Mid2, Ikbkg, Hcfc1r1, Soat1, Depdc7,
Anxa8, Syt12, Ereg, Socs6, Dtna, Agfg2, Sult2b1, Skil, Acan, Krt19, Lrrfip1, Usp46, Katnbl1, Rnf6, Gas2, Napepld, R3hdm4, Sack1d, Tcam1, Srxn1, Acot7, Card10, Ahr, F2rl1, Tspan5,
Prnp, Ank, Slc4a4, Kirrel3, Ccdc34, Psmd7, Pals1, Strap, Pip5k1b, Mrpl45, Epb41l4a, Epha4, Cpe, Fads6, Herc3, Angptl4, Fer1l6, Ltbp1, Ptprn, Msantd4, Fam216a, Epha7, Mfhas1, Btc, Krt7,
Adgrg2, Sgk1, Gabarapl1, Myo5c, Emp1, Arsb, Cacna1a, Pmaip1, Tpm2, Sh3glb1, Tmem218, Slc29a2, Plaur, Syt17, Ybx3, Ca6, Golim4, Pde5a, Ephx2, Fbxw9, Vnn1, Atg7, Krt13, Lmna, Psmc2,
Slc12a1, Syne1, Cadps, Pak6, Daglb, Rad23b, Phyh, Hook2, Foxq1, Rbp4, Sord, Sorbs1, Sprr1a, Camk1d, Adgre5, Mast4, Arhgap10, Sgtb, Esco2, Pttg1ip, Atp10a, Mtus1, Rassf8, Perp, S100a7a,
Gtsf1, Nav3, Plxna4, Ezr, Prune1, Snap29, Pcolce2, Apbb1, Cblb, Scel, Mrpl51, Ets1, Zbtb32, Ppp1r2, Bdnf, Tcaf1, Clic6, Ivl, Tigd2, Basp1, Gcnt4, Nrg2, Ntpcr, Gm2a, Cep43,
Cfap418, Pdgfc, Aktip, Rab3b, Met, Clu, Smox, Cep55, Cftr, Ehf, Galnt12, Pde6a, Gadd45b, Gss, Atxn10, Akr1b1, Stam, Snta1, Pakap, Tm4sf1, Gde1, Rasgef1b, Plce1, Erdr1x, Anks1b,
Cfap36, Eif4g3, Ptp4a1, Ccdc71l, Dynap, Igfbp3, Efnb2, Jun, Pls1, Rnasel, Rab9, Kank3, Spef1l, Spsb1, Cadm1, Rab38, As3mt, Prxl2a, Scara3, Lrrc8e, Ryr2, Nhsl1, Tgfbr2, Dhps, Cdhr2

Down-regulated or lower (248):
Abca13, Abcc4, Adam9, Adamts10, Adgrf5, Agr2, Ahdc1, Akap17b, Akr1c12, Akr1c13, Akr1c19, Ano6, Anxa11, Hap1, Apoc2, App, Arhgap15, Arid5a, Arl5b, B4galt3, Bbc3, Btg1, C1galt1, Cacna2d1, Calcrl,
Caskin2, Ccdc88b, Ccdc88c, Ccdc91, Cd38, Cd53, Cd81, Cd84, Cdc42se2, Cdh1, Cdh17, Cdh5, Ceacam1, Cemip2, Cers2, Cfap46, Chst4, Col18a1, Cotl1, Creb5, Csn3, Ctsc, Cuedc1, D16Ertd472e, D6Ertd527e,
Ddc, Dgkd, Dglucy, Dhh, Dip2a, Disp2, Dmbt1, Dnajc3, Dock8, Duxbl1, Ecm1, Eml1, Emp2, En1, Enpp1, Ern2, Ets2, Eva1b, Eya2, Fam168b, Fam20a, Fbf1, Fkbp11, Flna, Fth1,
Fut2b, Fxyd5, G430049J08Rik, Gabbr1, Gm13230, Gm14296, Gm37317, Gnal, Golm2, Gpr137b, Grina, Gspt2, Gyg1, H1f0, H2-M5, Ppox, Hdac7, Hid1, Hjurp, Id1, Ifi27l2b, Ikbkb, Ildr1, Ipcef1, Itgb7,
Jag2, Jarid2, Kdm7a, Kif5c, Kirrel1, Lbr, Ldlrap1, Lgals3bp, Lgals8, Lrif1, Lrp5, Lrrc75a, Lrrc8a, Luzp1, Ly6a, Ly6c1, Ly6c2, Ly6e, Ly6f, Madd, Mgat4a, Mogs, Mppe1, Mtch2, Myadm,
Mycbp2, Myh10, Mylk, Nckap5l, Neu1, Nid1, Nr1h3, Nxn, Oas2, Oat, Osgin1, Ostc, P2ry2, P4hb, Paqr4, Pcsk6, Pcsk7, Pde9a, Pdia5, Phc2, Phf11d, Pilra, Pilrb2, Pitpnc1, Plat,
Plau, Plch1, Pld1, Plekhh3, Plod1, Pmfbp1, Pnp, Polb, Polr1h, Pon2, Ppib, Ppp1r13b, Ppp1r9a, Ppp1r9b, Ppp4r1, Prl6a1, Prodh, Psen2, Psg19, Ptgfrn, Ptpn12, Ptprg, Rab31, Rasa4, Rasl11a,
Rcbtb1, Rgs2, Rhox5, Rnaset2b, Rnf39, Rpn1, Rpn2, Scyl2, Sec24d, Sec61a1, Selenop, Sema4a, Septin9, Sh2b3, Shc1, Ski, Slc15a2, Slc16a6, Slc25a25, Slc25a35, Slc25a37, Slc27a6, Slc39a7, Slc60a1, Slit3,
Smad1, Sox13, Spata13, Specc1, Spred1, Spry4, Ssbp3, Ssr2, Stambpl1, Stk24, Stk40, Syde1, Syngr2, Synj2, Tbc1d2b, Tecpr1, Tgfa, Tgoln1, Timp2, Tln1, Tln2, Tm4sf20, Tmed10, Tmem164, Tmem181a,
Tmem254, Tmem86a, Tmtc2, Tnfsf13, Tns2, Tpcn1, Trabd, Trim15, Trim26, Tspan13, Tspan2, Tspyl2, Tubal3, Txnip, Uggt1, Vsig10, Wnk4, Xbp1, Xiap, Zfp268, Zfp362, Zfp57, Zfp985

Gene list: Responses Autophagy Proficient Tnfα GSE158707 1
Study: GSE158707
